Organism: Homo sapiens
Source: Harmonizome dataset Tahoe Therapeutics Tahoe 100M Perturbation Atlas
Set type: drug perturbation
Association: gene-drug perturbation associations by differential expression of gene following drug perturbation
Measurement: gene expression by RNA-seq

Increased expression (100):
INTS6, ROBO2, NKD1, VCL, RPS6, NFAT5, ASPH, EEF1A1, HNRNPA2B1, DST, DSPP, SLC2A3, AHNAK, HSPA8, SLC38A2, AKAP12, DCBLD2, HSP90AA1, NAV2, YAP1, ZSWIM6, MYH9, HSP90AB1, SPTAN1, SLC5A3,
MT2A, PDLIM5, HIVEP2, YBX1, UBAP2, FRMD5, DNAJC5, WNK1, RPL3, ITPRID2, RCOR1, SFPQ, MKI67, RPS12, HUWE1, TNS3, SMAD3, GOLGB1, RABGEF1, NPM1, CDH13, LMO7, VMP1, YWHAE, BRD2,
SMURF2, TMSB10, HNRNPU, GBE1, EIF4B, RPL23, HERC4, SNTB1, RPL19, NCEH1, MSN, SYT1, APLP2, TBC1D8, TPM3, MACF1, RPS19, WWOX, SLC2A1, VOPP1, MAN1A1, CDK13, CENPF, EIF3A, CNOT1,
ANO6, SAMD4A, PPP1R15A, DDX3X, ATXN1, RPS8, EEF1G, PRKCA, NAB1, EPC2, MAGI3, ABTB2, PLEC, MAP4K4, ERBIN, MCL1, RCC1, ANKRD11, EHBP1, AGPAT5, AEBP2, CHST11, LPP, ATRX, ITGA2

Decreased expression (100):
GAPDH, POLR2A, PPFIBP1, KPNB1, ESYT2, VDAC1, ITGB4, SCD, AOPEP, ZMYND8, HSP90B1, KDM3A, OXR1, IARS1, HMGA1, PERP, TMEM41B, ACTG1, ANLN, ABLIM1, SLC25A36, BRWD3, USP3, RPL35A, PDE4D,
P4HA1, TPT1, ERO1A, CCND1, TUBA1B, RPLP0, ZNF292, ANXA2, MACC1, TMEM123, BIRC6, KHDRBS1, NF1, LOC112694756, GARS1, R3HDM1, THOC2, DIAPH3, RUNX1, EIF1, ANAPC5, HMGB1, ARF1, XPO7, RLF,
SNX9, MIS18BP1, SPRED2, YEATS2, RPL39, OSBPL3, CCDC82, RPS24, SLC25A5, WDFY2, LUC7L2, APBB2, ZFR, DDIT4, RPLP1, IRF2BP2, DLG1, ASNS, ERRFI1, TNFRSF10B, ANKRD28, HNRNPD, CAPZA1, GORASP2, PRAG1,
ITGB5, RAD21, XPO1, NT5C3A, RPS16, ARF4, SLC7A1, GNPDA1, WDR45B, TAF1D, LMAN1, CD46, TUBB, COPB2, MARK3, TNS4, SREBF2, PDE8A, ATP5F1B, NEBL, VPS54, MORF4L2, G2E3, ATXN2L, HSPD1

Gene list: Pasireotide (acetate)_SW480
Pasireotide (acetate) perturbation in SW480 cell line (Tahoe Therapeutics)
